# CPC006 VCAP 6H-quinacrine dihydrochloride dihydrate-10.0

Organism: Homo sapiens
Source: Enrichr library LINCS L1000 Chem Pert
Set type: genes differentially expressed after treatment with a drug or compound
Resource: https://clue.io/

Up-regulated or higher (161):
NRCAM, EFCAB11, LAP3, CEP68, ARID4A, PLEKHH3, B4GALT3, HNF4A, NPTN, ATP6V1F, COL6A3, ZWINT, GPAA1, AHI1, ARG2, MAP2K5, NR4A2, MIA2, AKIRIN2-AS1, AMZ2, PATJ, HROB, MAPKBP1, AQP1, OGFRL1,
RAD50, ABI2, ENSA, CRISP1, C6orf62, FZD8, NMRK1, DUSP22, COL2A1, PRY, GINS2, GPI, MEST, ELK1, PRDM4, MVB12B, NABP2, FHOD3, DKK3, GGA2, ZXDB, ZNF329, ABL1, ETAA1, THAP12,
AMDHD2, KCNK1, KCNMA1, PRC1, ARF6, CFAP45, CCNA1, CALM3, BDH2, NAXD, STAT3, ARHGAP26, PGM1, ACTB, IFNA14, BTN2A1, PRAMEF11, NFKBIA, ADA, ADAMTS7, ATRAID, HIC2, ZBTB35, POU5F1P4, SLC37A4,
NR0B2, CRH, CLU, CCDC144A, IL16, CALU, ASPH, CDC42EP2, AKR1A1, NFIB, RRP1B, JPT2, MELK, ATRX, PRPF18, AICDA, C2CD2L, SLC35A1, IFT22, HNRNPH2, PHGDH, ADRA1A, AOX1, ASAP2, BCL6,
BUB1, PTMA, WASHC4, PLS1, MTERF4, GTF2E2, COPS7A, PTPRF, CRAT, DPT, HTR3A, GPR12, KIF5C, CAPNS1, IL1R1, NPTX1, EIF2S1, CRADD, EPAS1, IL22RA1, DSG2, HDAC6, CLCN7, MATR3, HIGD1B,
SEC23A, MYO1F, PPT1, XRCC4, CYP2A7, NR4A1, ITGB4, ALDH7A1, ZNF862, ATP2B2, SYT12, NOTCH1, PRAMEF12, IGSF9B, ATP5F1D, OPHN1, CA4, PLAAT2, TBC1D9B, EML3, ITPR1, ETV2, BTBD7, ZNF83, BTD,
COPS8, KDM6A, ZNF821, BET1, BEND5, CD8B, IFNA21, GNAS, NUDT21, GJB3, ATP2B1

Down-regulated or lower (166):
AASDHPPT, ABCD1, ABHD6, ACTL7A, AFF1, AGK, AGXT, ALDH6A1, ALG8, AMH, ANAPC13, ANKLE2, ANXA2P3, APBA1, ARHGAP35, ARHGEF40, ARID1A, ARIH1, ARIH2, ATF7IP, ATP2A3, ATP2C1, ATXN7L1, BMP10, BRD3OS,
BUB1, C1orf35, CACNA1I, CACNA2D1, CALR, CAPN6, CAPRIN2, CARHSP1, CASKIN2, CASP1, CBLL1, CCT5, CD53, CD55, CD7, CD84, CDC14A, CDC42BPA, CDC42EP2, CDV3, CEACAM5, CFL1, CHCHD7, CHIC2, CLDN11,
CLDN7, CNTN2, COPS2, CROCC, CTSD, CYP1A1, CYP2W1, CYP51A1, DBT, DCAF7, DDX27, DDX6, DEGS1, DHX29, DIMT1, DMWD, DNAJC4, EEF1G, EHBP1, EHD2, EIF3G, ELF5, EML4, EPO, EPOR,
ERG, ERG28, ERP44, ETV6, EYA2, FANCI, FAXDC2, FBXO11, FGFR2, GABBR2, GABRP, GAL3ST1, GAP43, GART, GCAT, GDI2, GH1, GNPDA1, GPALPP1, GPR161, GRID2, GTF2A2, HES1, HIPK3, HLA-DMA,
HLF, HLTF, HNRNPL, HOXD10, HS3ST1, HSPA1A, IDE, IGF2R, IGFALS, IL6ST, INTS15, ITGA7, JADE2, JUN, KIAA0753, KIF14, LDHC, LINC01565, LOX, LRP10, MACF1, MYL9, NNT, NOSIP, NRAS,
NUBP2, OLFML2B, PAX8, PDE4DIP, PKIG, PLA2G15, PPP1R14B, PSME2, PTBP2, QTMAN, RAB27A, RAD51C, RBM15B, RBM6, REEP5, RETREG2, RFX5, SCAND1, SEMA3B, SESN1, SFN, SIRT3, SLC14A2, SLC25A14, SMNDC1,
SNHG20, SPATA6, SPATA7, STAT5B, STUB1, TMEM94, TNIP1, TRAPPC6A, UBE2A, UBE3C, UBXN4, URI1, VPS26C, WDR26, ZMYM2, ZNF586
